C-Terminal Multimerization Domain Cbfβ-Smmhc GSE100061 1
Mus musculus, Enrichr library RNAseq Automatic GEO Signatures Mouse

Study: GSE100061
Set type: genes differentially expressed between conditions of a GEO RNA-seq study

Up-regulated or higher (250):
1600014C10Rik 1700048O20Rik 3110053B16Rik Abca9 Acsf2 Adam15 Adamts5 Adgrg5 Adgrl4 Ago4 Ahcyl Ahnak Akr1c13 Akr1c18 Aph1b Arhgap32 Arhgef10 Arhgef26 Arhgef37 Armcx2 Arrdc4 Ass1 Atp13a2 Atp7a BC029722
BC035947 BC064078 BC100530 Bcl2 Bcl9l Bglap3 Bmp1 C1ra Calcoco1 Carmil2 Cd209d Cd300lg Cd93 Cd96 Cenpb Ciapin1 Cmah Cmtm3 Col14a1 Cox6a2 Crebbp Crebrf Ctdsp2 Cul9 Cyb5a
Dcaf12l1 Dcun1d3 Depdc7 Dlg4 Dmrtb1 Dntt Dpp4 Ednra Eeig1 Emilin2 Epn2 Erbb3 Esrrg Exd1 Exoc6b Eya1 F13a1 Fam184a Fbxl20 Flt3 Fn1 Fnbp1l Fosl2 Foxj2 Foxo3
Garin3 Gbp6 Gfra4 Gm14403 Gm20474 Gm26712 Gm4631 Gm5960 Gm6123 Gm6685 Gm7993 Gprc5b Has2 Havcr1 Hr Ids Iffo2 Ifi203 Ifi44 Ifi44l Ifit1bl2 Ighv12-3 Ighv2-5 Il10ra Il27ra
Il6st Inpp4b Ip6k1 Jak3 Kcnj14 Kdm5b Kif1c Klf4 Klk8 Ldaf1 Lgr4 Lilra6 Lmtk2 Lrrn4 Ly75 Lyplal1 Maml1 Map4k3 Mapk7 Mcam Mcf2l Mdfi Mdga1 Mef2c Meis1
Mgam Mier2 Mill2 Mink1 Mn1 Mndal Ms4a6c Msmo1 Mtss1 Mxra7 Myh11 Myh7b N4bp2l1 Nckap5l Nherf2 Niban3 Nlrp1b Nrg1 Nt5e Ntng2 Nynrin Olfm4 Palld Pan3 Pcbp4
Pcna-ps2 Perp Pgr Phf20 Phospho1 Phyh Pi4k2a Pitpnc1 Pkia Plagl1 Plaur Plcb1 Plcg1 Plekha8 Pop4 Ppic Ppm1k Ppp1r26 Ppp1r9a Mbp Pkd2 Pros1 Ptger2 Ptgfr Ptprf
Rab11fip3 Rab23 Raph1 Rarg Rdh5 Rnd3 Rnf10 Rora Rpl15-ps2 Rpl15-ps6 Rps7-ps3 Runx1 S100a4 Samd8 Sccpdh Selp Sfmbt2 Siglech Slamf1 Slc16a12 Slc22a17 Slc22a3 Slc23a2 Slc25a23 Slc27a1
Slc28a2b Slc32a1 Lat2 Slc7a8 Slpi Smo Smurf1 Sorbs3 Stum Stxbp4 Stxbp6 Syne2 Tbc1d16 Tcp11l1 Tcstv6a Tdg-ps Tenm4 Thrb Tifab Timd4 Tiparp Tln2 Tlr7 Tmem140 Tmem230 Trim26
Trp53bp1 Trp53inp2 Trps1 Tspo Ttc12 Ttc28 Ttyh3 Txnip Ube2e2 Ulk1 Ulk2 Usp54 Xaf1 Ypel1 Zbtb20 Zcchc24 Zfp1009 Zfp286 Zfp30 Zfp354c Zfp467 Zfp503 Zfp516 Zfp608

Down-regulated or lower (250):
1110032F04Rik, Abcd3, Acp5, Adgrl2, Agpat5, Agps, Alyref, Arhgap31, Arl5a, Dok1, Astn2, Atp1b1, Atp6ap2, Atp8a2, Aurka, B4galt4, Bace1, Baiap3, Bambi-ps1, Bcat2, Bdh1, Bmpr1a, Bri3bp, Bsg, Btnl9,
Bub1, Cacybp, Cbfb, Ccl8, Cd63, Cd72, Cd81, Cdc25c, Cdkn3, Cinp, Cip2a, Cldn10, Clgn, Cmtm7, Cnbd2, Cnot12, Cox5a, Cst7, Cxadr, Cxcl12, Cyb561, Cystm1, Dapk2, Ddost, Def8,
Dlgap5, Dmc1, Dnajc15, Dnajc17, Dnase2a, Dtx4, Dut, Ear6, Eef1d, Eif2b4, Eif2s2, Eif5a, Endou, Entpd4, Entpd5, Erln, Ero1a, Esd, F10, Fam3c, Fbxo10, Fbxo17, Fcnb, Gars1, Gatm,
Gfi1, Gja1, Glis3, Gm10053, Gm10108, Gm12338, Gm12696, Gm16867, Gm44973, Gm7336, Gm7488, Gm9493, Gm9531, Gml2, Gpnmb, Gpr160, Gpsm2, Gpx3, Grin3b, Gtpbp4, Gusb, Haus5, Hdhd2, Hnrnpl, Hnrnpll,
Hoxb2, Hpdl, Hsdl2, Ifngr1, Igf2r, Igfbp5, Igfbp7, Ighg2c, Ighg3, Ighv5-9, Itga6, Jph3, Kcnn4, Kdelr2, Kifc1, Ldlrap1, Lmo1, Lynx1, M1ap, Med21, Mfn1, Mipep, Mogat2, Mogs, Mrpl21,
Mrpl41, Mrpl42, Mrps12, Mrto4, Ms4a3, Mt1, Mt2, Mybl2, Naa16, Nars1, Ndc1, Nedd4, Neto2, Nfe2l2, Nip7, Nkg7, Nlrp1a, Nme1, Nomo1, Nucb1, Nudt1, Nup107, Nxpe4, Pbdc1, Pcna,
Pdhb, Pdk1, Pgcka1, Phgdh, Phkb, Phlda2, Pkig, Plxnd1, Pnp, Pnp2, Pold1, Polr2g, Ppa1, Ppil1, Prelid3b, Prmt2ip, Prodh, Prss16, Prss57, Prtn3, Psen2, Psma6, Psmb5, Psmc1, Psmd6,
Psmg1, Ptgr1, Ptpru, Pum3, Qng1, Ran, Rapgef3, Rec8, Rgcc, Rnaset2b, RP24-560O24.2, Rpia, Rpl15, Rpl15-ps3, Rpl35rt, Rps2, Rps7, Rpsa-ps10, Rtraf, Ryk, Sar1b, Sertad4, Shcbp1l, Slc1a5, Slc25a12,
Slc28a2, Slc4a8, Slc6a12, Slc75a1, Slco4a1, Snrpf, Snx5, Sparc, Spcs1, Spire2, Spmip4, Spn, Spon2, Srp68, Suclg1, Sult2b1, Syce2, Synpo2, Tango6, Tfpi, Timm23, Tjp1, Tmem119, Tmem238, Tmem273,
Tmem97, Tnfrsf26, Tomm40, Tpi1, Trappc12, Trim45, Trip13, Trmt6, Tspan2, Tspan32, Tuba8, Tubb3, Ube2c, Uchl3, Uqcc1, Uqcr11, Usp50, Utp18, Vat1, Vps53, Wdr74, Rad51, Yars2, Zfp125, Zfp979
